Organism: Homo sapiens
Source: CM4AI KOLF21J CRISPRi Gene Perturbation Atlas, Harmonizome

Up-regulated genes (246):
AADACL3, ABCA4, ACOX2, ADAM29, ADAM33, ADGRG7, ADRA1B, ADRB1, AKR1A1, AKR1B15, AKR1C2, ALDOB, ANKRD33, APOBEC3G, APOL6, AQP7, ARL5C, ASB13, ASB2, ASB4, B3GNT8, BFSP2, BHLHA9, BORCS6, C1orf105,
C1RL, CABP7, CAMP, CDC20, CDHR4, CEACAM20, CFAP119, CFAP53, CHI3L2, CHRM4, CLCNKA, CLPS, CNDP1, CNTF, CNTN6, CNTNAP4, COL9A1, COPZ2, COX4I1, CPA5, CPB2, CPLX3, CST4, CYP4A11, DEPP1,
DNAAF19, DNAH12, DNAH2, DRD5, EIF2S3B, EIF4E, EMB, ERICH6, ERVW-1, ETV2, EXOC3L1, FAM241A, FGF6, FNDC9, FOXI3, FTH1, GARS1, GCSAM, GH2, GLCCI1, GNAT3, GNG13, GOLGA8R, GPR151, GPR84,
GRAMD2A, H4C15, HAL, HBG1, HCAR1, HEBP2, HIC1, HKDC1, HMGB1, HPGD, HRG, HTD2, IFNE, IGF2BP2, IL12A, IL17D, IL18R1, IL21R, IL6, IRF2BP2, ISM2, ITGA11, ITPK1, KANK3, KLF4,
KLK11, KRTDAP, LAPTM5, LDLRAD4, LOC124903372, LRIT3, LRRC32, LRRC66, LY6G6C, MAP3K7CL, MCM9, MEP1A, MIA2, MISP, MMP2, MMP3, MSX1, MT1A, MTG1, MYADML2, NEIL3, NELFA, NPY1R, NR5A1, NRN1,
NTRK1, NUDT3, NUSAP1, NXPE1, OR10AG1, OR11A1, OR13A1, OR2L2, OR51M1, OR52I2, OR56A3, OR56B1, ORAI1, ORAI3, PAGE4, PAX2, PAX4, PCGF1, PDCD1, PDE6C, PDILT, PDZRN4, PGAM2, PGBDF, PGR,
PHOSPHO1, PI16, PLA2G4D, PLEKHJ1, PLG, PMEPA1, PNPLA6, PPEF2, PPP1R10, PPP1R2C, PRADC1, PRG2, PRPH2, PRSS21, PRSS22, PTCD3, PTGDR2, PTPN7, PTPRH, RAP1GAP2, RARS1, RASSF6, RASSF9, RAX, RDX,
RGL4, RGS11, RHOJ, RIC1, RNF114, RNF167, RSPH4A, RSPO1, SAP30, SASH3, SCG2, SDHA, SDSL, SHISA9, SIRPG, SLC17A8, SLC22A16, SLC22A7, SLC36A2, SLC39A4, SLC5A11, SLC6A1, SLC6A17, SLC7A3, SLCO1C1,
SMARCD3, SMIM28, SNX31, SP6, SPANXD, SPEF1, SPNS2, SRRM2, SSTR3, ST6GAL2, TEX38, TGM6, TMC3, TMEM151A, TMEM156, TMEM40, TNFRSF17, TNFRSF19, TNFSF4, TPBGL, TRMT1L, TRPC6, TRPM1, TSC1, TTLL8,
TZMP1, UBQLNL, UGT2B15, UPK3BL2, VAC14, VPS16, VSTM4, VWA7, WDR64, WDR87, WFDC13, WNT16, ZBTB24, ZBTB26, ZFR2, ZNF416, ZNF560, ZNF726, ZNF780A, ZNF99, ZNG1F

Silenced gene: RHBDL3
